CRCGN011_HEPG2_24H:E03
Homo sapiens, Harmonizome dataset Carcinogenome Chemical Perturbation Carcinogenicity Signatures

2-amino-3-oxo-3h-phenoxazine-1,9-dicarboxylic acid 5.0 um perturbation at 24 h in HEPG2 (Carcinogenome)

Set type: small molecule perturbation
Association: gene-small molecule perturbation associations by differential expression of gene following small molecule perturbation
Measurement: gene expression by L1000 assay

Increased expression (28):
- GPER1 (G protein-coupled estrogen receptor 1)
- HERC6 (HECT and RLD domain containing E3 ubiquitin protein ligase family member 6)
- MAMLD1 (mastermind like domain containing 1)
- SUV39H1 (SUV39H1 histone lysine methyltransferase)
- UBQLN2 (ubiquilin 2)
- IDE (insulin degrading enzyme)
- STIMATE (STIM activating enhancer)
- CCL2 (C-C motif chemokine ligand 2)
- GSTZ1 (glutathione S-transferase zeta 1)
- CYCS (cytochrome c, somatic)
- HMOX1 (heme oxygenase 1)
- CGRRF1 (cell growth regulator with ring finger domain 1)
- SRC (SRC proto-oncogene, non-receptor tyrosine kinase)
- SDHB (succinate dehydrogenase complex iron sulfur subunit B)
- FASTKD5 (FASTK mitochondrial RNA regulator 5)
- EVL (Enah/Vasp-like)
- ZDHHC6 (zDHHC palmitoyltransferase 6)
- SLC37A4 (solute carrier family 37 member 4)
- PSMD10 (proteasome 26S subunit, non-ATPase 10)
- HEBP1 (heme binding protein 1)
- GTF3C4 (general transcription factor IIIC subunit 4)
- AKT1 (AKT serine/threonine kinase 1)
- TPD52L2 (TPD52 like 2)
- DCTN6 (dynactin subunit 6)
- MAD2L1 (mitotic arrest deficient 2 like 1)
- PLSCR3 (phospholipid scramblase 3)
- RPRD1A (regulation of nuclear pre-mRNA domain containing 1A)
- PCCB (propionyl-CoA carboxylase subunit beta)

Decreased expression (39):
MAPK13, CDC20, NT5DC2, DNM1L, RPN1, CHMP4B, HSD17B11, IARS2, TARBP1, GDF15, OXA1L, PKIG, SPAG4, GNAS, LOC124907782, PCNA, TLCD3A, NRIP1, CCNB2, PPT1, DCK, TRAPPC14, EIF5, MUC13, ACIN1,
ZNF813, FMNL1, MUTYH, ZC3H4, RNF167, BPGM, MAN1C1, DAD1, CACNA1D, ARID3A, GPR162, ZNF274, BDKRB1, TAF15
